# Markers Of Fastigial Nucleus Cerebellar Nucleus PMID22996553

Organism: Mus musculus
Source: Enrichr library HDSigDB Mouse 2021
Set type: gene signatures collected for Huntington's disease research
Resource: https://www.hdinhd.org/

Genes (22):
Amigo2, Aqp1, Barhl1, Cbln3, Dio3os, Dusp13, Fbxw8, Fzd7, Guca1a, Il33, Lgr5, Oprm1, P2ry1, Pcdh8, Phex, Plin4, Ppef1, Prss12, Reln, Slc30a3, Thpo, Zgrf1

Study: PMID:22996553
